# CRCGN016_MCF10A.TP53.M_24H:P06

Organism: Homo sapiens
Source: Harmonizome dataset Carcinogenome Chemical Perturbation Carcinogenicity Signatures
Set type: small molecule perturbation
Association: gene-small molecule perturbation associations by differential expression of gene following small molecule perturbation
Measurement: gene expression by L1000 assay

benz(a)anthracene 11.13 um perturbation at 24 h in MCF10A.TP53.M (Carcinogenome)

Increased expression (12):
- CCNA1 (cyclin A1)
- TIMM22 (translocase of inner mitochondrial membrane 22)
- COMP (cartilage oligomeric matrix protein)
- RAB21 (RAB21, member RAS oncogene family)
- RRS1 (regulator of ribosome synthesis 1)
- PACSIN3 (protein kinase C and casein kinase substrate in neurons 3)
- TXNL4B (thioredoxin like 4B)
- TIPARP (TCDD inducible poly(ADP-ribose) polymerase)
- YTHDF1 (YTH N6-methyladenosine RNA binding protein F1)
- LYN (LYN proto-oncogene, Src family tyrosine kinase)
- HPGDS (hematopoietic prostaglandin D synthase)
- PIK3CA (phosphatidylinositol-4,5-bisphosphate 3-kinase catalytic subunit alpha)

Decreased expression (10):
- HMG20B (high mobility group 20B)
- HACD3 (3-hydroxyacyl-CoA dehydratase 3)
- DSG2 (desmoglein 2)
- ATF5 (activating transcription factor 5)
- G3BP1 (G3BP stress granule assembly factor 1)
- KRT14 (keratin 14)
- GRN (granulin precursor)
- CRTAP (cartilage associated protein)
- CAPN2 (calpain 2)
- MPC2 (mitochondrial pyruvate carrier 2)
